Organism: Rattus norvegicus
Source: Enrichr library DrugMatrix
Set type: genes differentially expressed in rat or human cells and tissues after a compound
Resource: https://ntp.niehs.nih.gov/drugmatrix/

Up-regulated or higher (369):
Sh2b1, Nup210, Xpo7, Bap1, Cltc, Rps3a, Lmnb1, Ccnl1, Cr1l, Lsp1, Rmi1, Slain2, Wdr13, Rheb, Ppp1cc, Gnai3, Txnip, Rpl10a, Lgals3bp, Ostf1, Gapvd1, Tubb5, Fam117a, Ctss, Kansl1l,
Myo1g, Kif18b, Slc16a1, Kntc1, Smpd1, Coro7, Rhog, Cdkn3, Ppif, Ola1, Gtpbp2, Akap17a, Fbxl5, Mknk1, Acta2, Rsad2, Ucp2, Fam120a, Impact, Ctbp1, Srd5a3, Kat2b, Tpm4, Slc20a1, Fnbp4,
Tyms, Rgs19, Tpr, Cd48, Ap2m1, Ppm1a, Lamp2, Mbd6, Arfgef1, Hnrnpf, Hmgn3, Ifit3, Map4k2, Zfand2b, RT1-Da, St3gal5, Ctsh, Lypla2, Ptprc, Capg, Srgn, Tbce, Ivns1abp, LOC682398, Nfe2,
Ldhb, Slc66a3, Atp1b3, Phospho1, Cmtm7, Slc25a3, Spag9, Rgs2, Hp1bp3, Mpp1, Abcb10, Tyrobp, Dstn, Zfx, Ttn, Tmed2, Ap1s2, Tmpo, Cpeb4, Rps8, Tmed9, Arl5c, Arhgap18, Gpbp1, Lars1,
Hopx, Fech, Hck, Cs, Rack1, Ogt, Dock8, Urod, Gstp1, Rb1, Gypc, Cd36, Avpr2, Itm2c, Nfkb1, Tcp1, Ifit1, Iars1, Arhgap45, Ranbp9, Smc1a, Cotl1, Alad, Ctsz, Eif5b-ps1,
Uso1, Copa, Sptbn1, Asxl1, Ndel1, Khdc4, Cdc42, Rpl10, Snrpel1, Urah, Tfrc, Cnot9, Rbm10, Ctse, Dek, Sparc, Grn, Tspan8, P4hb, Prpf39, Septin2, Hmgb2, Notch2, Laptm4b, Dapk1,
Med24, Rasa3, Rec114, Rac1, Mast3, Degs1, Arap1, Hemgn, Tmcc2, Srsf11, Cox5a, Fbxo7, Gpsm3, Sag, Strn4, Lcp1, Mpst, Dynll1, Morc3, Ndufb10, Ttyh3, Emc3, Ltn1, Idh3g, Irak1,
Calm2, Prr14, Tpt1, Tsc22d1, Dot1l, Ppp1r18, Gmfg, Plcl2, Fhl1, Dlgap5, Xdh, Idi1, Snx3, Copz1, C1qbp, Stk10, Nxt1, Rab8b, Sp140, Resf1, Lyz2, Vim, Hp, Helz2, Rbm39,
Utp3, Cdc25b, Timm8a1, Hnrnpa1, Cbln2, Il2rg, Ubqln4, Hrg, Bri3, Slc25a36, Prf1, Alox5ap, Irf9, Ypel4, Asns, Slc7a7, Hipk1, Rpl6, H1f0, Git2, Ppp1cb, Usp33, Aurkb, Bpgm, Emb,
H2ax, Col1a1, Abtb1, Fgl2, Stk38, Gclm, Lbr, Stradb, Mrfap1, Rfc3, Tln1, Baz1a, Slc38a2, Ube2f, Tent2, Cd63, Nprl3, Mki67, Klf4, Txn1, Rmnd5a, Pcna, Dhrs11, Pi4ka, RGD1561181,
Spcs3, Fam174a, Zfp36l2, Akt1, Hacd2, Nisch, Ybx3, Pofut2, RGD1564906, Cfl1, Ube2l6, Ddx6, Abi1, Nup153, Mrpl18, Mob1a, Hectd1, Fbh1, Ncapd2, Pttg1ip, Mmp14, Lig4, Mgat3, Atp5pb, Stmp1,
Arhgdib, Cenatac, Kel, Tmem14c, G6pd, Gpnmb, Tfdp1, Sike1, Glmp, Fem1b, Fermt3, Med15, Tmed10, Asic3, Rnf10, Cdca8, Cdkn2c, Cma1, Shprh, Ppp4r1, Jtb, Fancd2, Rab6a, Atad2, Sdcbp,
Wdr45, Pgam1, Strip1, Npc2, Chd3, Lcn2, Ralbp1, Numa1, Nedd4, Gadd45a, Rpl29, Plcg2, Vdac3, Etnk1, Stx4, Minpp1, Rps6, Atp6ap2, Nfyc, Cirsr, Nedd4l, Dhrs1, Ybx1, Slu7, Cdv3l1,
Prph, Prdx2, Npm1, Alox15, Eif4e2, Zcchc7, Wipf1, Rps15, Sltm, Rpl12, Plekhb1, Glod5, Xab2, Lamp1, Pnp, Gtf2b, F5, Numb, Actl6a, Smco4, Cd53, Npy, Ewsr1, Ccdc47, Lsm12,
Gclc, Creg1, Hadhb, RT1-DMa, Plrg1, Pole, Cmpk2, Cox18, Eef1e1, Anxa1, Rrm1, Egfl8, Rpl23, Myh9, Trak2, Flna, C17h6orf62-ps1, Axin1, Kcnn4

Down-regulated or lower (231):
Scoc, Mrps14, Ptpn6, Trappc4, B3GNT1, Fundc1, Spc24, Plac8, Mrpl41, Mrpl10, Psme2, Churc1, Rsrc2, Mgat1, Hmox1, Ppp1ca, Nup93, Zfand6, Smad5, Uhrf2, Ndufb11, Tsc22d4, Rassf5, Ppa1, Cib1,
Racgap1, Nipsnap1, Hmga2, Dusp7, Hmgn1, Tbca, Etf1, Tmem176a, Mrps12, Exosc7, Ca2, Psma4, Rps11, Ran, Uba2, Wbp2, Dcps, Tubb4b, Mvd, Dnajc8, Bnip3l, Selenoh, Mrpl43, Nudt4, Memo1,
C1h9orf40, Stmn1, Arf4, Popdc2, Guk1, Tagln2, Dohh, Ccl6, Cdk1, Park7, Jak3, Nucks1, Prdx4, Psmc4, Anp32a, Akr1a1, Ssr2, Eef1b2, Sub1, Cdh1, Ythdf1, Rpl32, Septin1, S100a4, Glul,
Ubxn6, Kcna2, Rpia, Ppp1r9b, Gpcpd1, Rpl35a, Dnpep, Serf2, Bud31, LOC366772, Atp5f1d, Tardbp, Vps51, Rpsa, Hk1, Vsir, Adora3, Maf1, Atp5mc3, Tgoln2, Dusp11, Slc7a9, Cenpt, Cops9, Nptxr,
Rfc2, Wbp11, Tacc3, Pts, Calm3, Cops6, Cdc50a, Hdac1, Selenow, Ccng1, Fbl, Sf3b2, Hspa8, Psmb10, Nsun2, Rps17, Mepce, Lamtor2, Cd74, Pan3, Fkbp11, Rps20, Ddx54, Nudt16l1, Prpf38b,
Sdhb, Emc6, Rps19, Ptpn18, Eif2s1, Snrpb, Cln6, Ncln, Mrps33, Mag, Arpc1a, Smap2, Hmgb1, Psmc5, Pkib, Trir, Slc30a9, Prpsap2, LOC685548, Son, Cstb, Ikzf5, RGD1563521, Cic, Psmb7,
Banf1, Mif, Pnrc1, Rnps1, Atp5mc1, Sars1, Khk, Cox7a2l, Mybl2, Ndufb8, Pacc1, Carhsp1, Limd2, Rbbp7, Mkrn1, Wdr1, Wdr18, Pcbp1, Ibsp, Serbp1, Sec11a, Selenof, Pmvk, Imp3, Ciao2a,
Kgd4, Sert1, Polr2i, Ubl3, Rbm17, Dnajc9, Slc40a1, Psmb3, Nap1l4, Mier1, Arf5, Mrps5, Eif5, Lyl1, C1qc, Cxxc5, Ldhal1, Nme2, Gnb1, Anapc11, Adi1, Psmb4, Haus4, Cbx5, Hspe1,
Jchain, Mrps35, Lage3, Fth1, Atp5f1c, Cggbp1, Rrp7a, Ube2b, Rpl39, Ubl4a, Msrb1, Sdf2l1, Btf3, Mrpl15, Hprt1, Alas2, Ndufa5, Mrpl16, Zfp36l1, Snw1, Adrb2, Grk2, Pabir1, Nkg7, Prg2,
Atp5f1a, Fcna, Mrps23, Pecr, Ndufs7, Clta

Gene set: Streptomycin-120 mg/kg in Saline-Rat-Bone marrow-1d
